Amitraz-75 mg/kg in CMC-Rat-Liver-1d
Rattus norvegicus, Enrichr library DrugMatrix

Set type: genes differentially expressed in rat or human cells and tissues after a compound
Resource: https://ntp.niehs.nih.gov/drugmatrix/

Up-regulated or higher (288):
Hspe1 Selenof Cnppd1 Sc5d Higd2a Atp6v1c1 Cox5a Rnf114 Ppm1a Xylb Aldh6a1 Vkorc1 Slc38a2 Phb2 Abhd17c Gsta2 Rheb Macrod1 Nop53 Ubqln1 Oas1k Atp5pb Cpn1 Slc6a13 Akap4
Rps6 Tst Srsf5 Fam162a Ces1e Inpp5b Gstm1 Gsta3 Ehhadh Slc22a1 Lgals8 Pdia3 Cfi C4bpb Txn1 Fmo3 Trir Asgr2 Serpind1 Hoga1 Sod1 Slc38a3 Pdia4 C4bpa Arf4 Npm1
Atp5mc2 Psmg1 Gstp1 Abcc2 Tmem205 Gstt1 Ephx1 Wbp1l Rps11 Hspb8 Glyatl2 Cdo1 Hmga2 Dpyd Rpl10a Sdhd Cpt1a Cyp1a2 Mrps24 Psmd6 Fahd1 Pawr Smagp Pgam1 Dsp
Apoa2 Kti12 Sephs2 Prdx1 Ctsl Tpt1 Ap2m1 LOC498277 LOC120102456 Adi1 Akr1c14 Bri3 Cyp8b1 Hprt1 Cd63 Hacd2 Ctsf Mvd Cyb5a Pigr Ebp Tcp1 Ei24 Secisbp2l Slc25a20
Emc3 Cept1 Ahcy Cxcl11 Ces1c Apoe Ugdh UGT1A6 Canx Idi1 Hsd17b2 Ang Kmo Acsl1 Akr7a3 Fbxo9 Sult2a1 Hmgcs1 Acss2 Ube2z Rps8 Stap2 Btf3 Acsm2 Ndufb11
Mvk Selenow Ca5a Rpl12 Mif Aldh3a2 Hmgcr Fdft1 Atp5mc1 Cpt2 Sert1 Abhd14b Adh1c Hpn Clta Atp6ap2 Dynll1 Psmd3 Selenbp1 Ak3 Gstt3 Acads Osgin1 Snrnp25 Pbld1
Fmo1 Rps3a Enc1 Rpsa Degs1 Fh Lamp1 Rpl10 RGD1565889 Ugp2 Decr1 Ibsp Timm23 Cp Tent2 Acox1 Uox Cyp7a1 Tprg1l Icam1 Cebpa Erlin1 Hspa8 Serpina3n Rcl1
Gabarap Tsku Cldn3 Hsd3b7 Yme1l1 Alb Fam111a Cavin3 Nupr1 Gadd45a Calm3 Abcb6 Cdh1 Man1a1 Lcat Asgr1 Stbd1 Akr1d1 RGD1561181 Slc25a3 Dnajc12 Acsl4 Dusp7 Nqo1 Hal
Msmo1 Tm4sf4 Eif3g Hadhb Proc Sult1e1 Cyp2c6 Smad5 Mgat1 Lyplal1 Rnd2 Ybx3 Lamp2 Slc2a2 Aox1 Tmem14c Acadl Eci3 Lss Nop9 Hacl1 Sft2d2 Spp2 Gusb Fzd5
Plpp2 Lurap1l Gk Fmo5 Hbp1 Hmox1 Pmvk Prodh2 Sdf2l1 Dstn Rnf5 Ptger3 Sult2a2 Dst Napa Nr1h4 Apcs Pon1 Cyp51 Ephx2 Stat3 Ndufb5 Ak2 Nsdhl Rps10 Cyp2e1
Herpud1 RGD1565157 Stradb Rnase4 LOC679725 Slc10a1 Cela1 CES5 Nudt4 Pebp1 Rps15 Swi5 Sqle Echs1 Rpl23 Prlr Klkb1 Csad Pnpla2 Polg2 Retsat Rack1 Slc27a2 Fgf2 C1qbp
Fkbp1a Tfrc F10 Stmp1 Thada Gjb1 Acaa1b Cxxc5 Fbp1 Mtarc2 Pgrmc1

Down-regulated or lower (312):
Slc34a2 Nme2 Hebp1 Samm50 Thnsl2 St3gal6 Tat Serp1 Acat1 Tgoln2 Pmpca Urod Shmt2 Rnf10 Rnls Ppp1r3c G0s2 Rab11a Oaf Cyp2a2 Lman1 Ppa1 Txnip Akr1a1 Cnot8
Tyrobp Rarres2 Mrpl16 Mpc1 Slc46a1 Nfib Ppdpf Tmem176a Cd302 Etf1 Fasn Ccl6 Bckdhb Slc39a4 Rps20 Pklr Cxcl12 Mpnd Msrb1 Sdhb Zfp36l1 C9 Spcs3 Gspt1 Mtarc1
Gamt Nit2 Pttg1ip Baat Gc Son Ivd Ergic1 Cxcl9 Ddx1 Fads1 Cyp2c22 Psmb3 Fetub Psmc2 G6pc1 Acp2 Avpr1a Ddc Hadh Tspan12 Cope Slc25a25 Fkbp11 Atp5f1a
Abhd2 Hmgn1 Pemt Gdi2 Ldha Fads2 Sdf4 Adora3 Apoa1 Fndc3a Vps51 Sparc Rpl35a Fbxw5 Gbe1 Sumo3 Srd5a1 Esd Acadm Egfr Scp2 Rpl32 Mgat4b Tbca LOC100125365
Nptxr Nr1h3 Dnajc15 Dusp11 LOC690768 Anpep Mrpl9 Ca3 Hspa5 Park7 Ccdc47 Mal2 Macroh2a1 Tubb4b Pacc1 Tsc22d1 Lrp1 Ssr3 Pnp Hao2 Ttc1 Adhfe1 Map2k5 Tmed10 Smpdl3a
Larp4b Slc25a30 Sirt5 C1qc Prl3a1 Sult1a1 Crem Tars1 Mogs Tmed9 Upb1 Psma5 Etfb Pfkfb1 Insig2 Ccdc126 C1qb Tmed2 Cisd1 Mrpl32 Popdc2 C18h18orf32 HSD3B Arap1 Stac3
Adtrp Uso1 Gldc Fabp7 R3hdm2 Comt Yipf1 Slc25a10 Luc7l2 Os9 Glod5 Use1 Id2 Rexo2 Dpagt1 Dexi Dnase1l3 Mgst1 Mrpl53 Tmem254 Pcca Tmem50a Stt3b Cth Lipc
Aadat Gls2 Urah Cyp3a18 Ldhal1 Rpl6 Kdelr2 Uqcc2 Creld1 Dab2ip Cdc50a Fcna Myh9 Fahd2a Grhpr C1qa Cul3 Hsd17b6 Zfand6 Cisd3 Lsm5 Hrg Tmem208 Enpp2 Tmed7
C3 P4hb Kank1 Uqcrh Selenop Serbp1 Sod2 Lgalsl Gnpnat1 Ndufv2 Cdipt Lamtor2 Ndufa5 Hdip1 Nrep Naxd Cyp3a23-3a1 Uba2 Irak1 Aadac Pnrc1 Serping1 RGD1309362 Tm9sf2 Wbp2
Atp5mc3 Rbis Dio1 Abcb11 Adipor2 Fabp1 Eif4e2 Slco2b1 Isca2 Vegfa Gnmt Smim14 Rida Capn15 Xpc Ankrd13c Mbl1 Gcgr Sec23b Pxmp2 Hnrnpk Gckr Pgk1 Acly Serpina10
Cmbl LOC100910973 Abcc6 Btbd1 Ola1 Pabir1 Ftcd Dgat2 Psma4 Lrpprc Psmb4 Ran Csrp1 Cyp2c11 Rps17 Steap3 Vps25 Cyp4f6 Cops9 RT1-Da Trappc1 Hsd17b10 Ttc13 Acy1 Notch2
Stmn1 Papss2 Serpina3c Apoa5 Pyroxd2 Cd74 Gnb1 Gucy1b2 Acox2 Hnrnpm Wfdc2 Fth1 Ssr2 Prodh1 Rdh16 Ndufb8 Cpb2 Marchf6 Cmpk1 Khk Azgp1 Atp5mf Itih3 SULT1C1 Rnaset2
Cyp2f4 Cdh17 Fgf9 Tacr1 Chmp5 Lypla1 Bkgd Itpa Psmb9 Stag1 Slc22a7 Ethe1
